BG-1030
Homo sapiens, Harmonizome dataset LINCS L1000 CMAP Chemical Perturbation Consensus Signatures

Set type: small molecule perturbation
Association: gene-small molecule associations by differential expression of gene following small molecule perturbation
Measurement: gene expression by L1000 assay

Decreased expression (3):
NPEPL1, PLSCR1, KIF5B
